LJP009 HEPG2 24H-ZM-447439-0.37
Homo sapiens, Enrichr library LINCS L1000 Chem Pert

Set type: genes differentially expressed after treatment with a drug or compound
Resource: https://clue.io/

Up-regulated or higher (26):
- AP1S2 (adaptor related protein complex 1 subunit sigma 2)
- BACE2 (beta-secretase 2)
- CPVL (carboxypeptidase vitellogenic like)
- DDX3Y (DEAD-box helicase 3 Y-linked)
- DUSP22 (dual specificity phosphatase 22)
- ECI2 (enoyl-CoA delta isomerase 2)
- EIF1AY (eukaryotic translation initiation factor 1A Y-linked)
- G3BP1 (G3BP stress granule assembly factor 1)
- GNAS (GNAS complex locus)
- H2BC12 (H2B clustered histone 12)
- H2BC12L (H2B clustered histone 12 like)
- H2BC7 (H2B clustered histone 7)
- ID1 (inhibitor of DNA binding 1)
- KDM5D (lysine demethylase 5D)
- LAMC2 (laminin subunit gamma 2)
- MAN1C1 (mannosidase alpha class 1C member 1)
- NRIP1 (nuclear receptor interacting protein 1)
- RHOF (ras homolog family member F, filopodia associated)
- RSRP1 (arginine and serine rich protein 1)
- S100P (S100 calcium binding protein P)
- SELENOP (selenoprotein P)
- SH2D1A (SH2 domain containing 1A)
- SRPX (sushi repeat containing protein X-linked)
- TFPI (tissue factor pathway inhibitor)
- TUBB2A (tubulin beta 2A class IIa)
- ZBTB38 (zinc finger and BTB domain containing 38)

Down-regulated or lower (36):
- FBLN1 (fibulin 1)
- HLA-DRA (major histocompatibility complex, class II, DR alpha)
- CD74 (CD74 molecule)
- MSH6 (mutS homolog 6)
- CES1 (carboxylesterase 1)
- ZNF395 (zinc finger protein 395)
- COMP (cartilage oligomeric matrix protein)
- ITGBL1 (integrin subunit beta like 1)
- STAR (steroidogenic acute regulatory protein)
- XIST (X inactive specific transcript)
- HBB (hemoglobin subunit beta)
- CCN5 (cellular communication network factor 5)
- ADIRF (adipogenesis regulatory factor)
- NKX3-1 (NK3 homeobox 1)
- LSM5 (LSM5 homolog, U6 small nuclear RNA and mRNA degradation associated)
- NDRG1 (N-myc downstream regulated 1)
- SOX11 (SRY-box transcription factor 11)
- MSMB (microseminoprotein beta)
- GATA6 (GATA binding protein 6)
- SRGN (serglycin)
- MKNK1 (MAPK interacting serine/threonine kinase 1)
- FHOD3 (formin homology 2 domain containing 3)
- PIGB (phosphatidylinositol glycan anchor biosynthesis class B)
- IPO13 (importin 13)
- IGKC (immunoglobulin kappa constant)
- IGL (immunoglobulin lambda locus)
- NDNF (neuron derived neurotrophic factor)
- MMP2 (matrix metallopeptidase 2)
- PRDX2 (peroxiredoxin 2)
- HLA-DPA1 (major histocompatibility complex, class II, DP alpha 1)
- KRT19 (keratin 19)
- GSTA1 (glutathione S-transferase alpha 1)
- SUPV3L1 (Suv3 like RNA helicase)
- HTRA1 (HtrA serine peptidase 1)
- KRT15 (keratin 15)
- IGHM (immunoglobulin heavy constant mu)
